# AKR1B10

Organism: Homo sapiens
Source: Harmonizome dataset LINCS L1000 CMAP CRISPR Knockout Consensus Signatures
Set type: gene perturbation
Association: gene-gene associations by differential expression of gene A following perturbation of gene B
Measurement: gene expression by L1000 assay

aldo-keto reductase family 1, member B10 (aldose reductase). This gene encodes a member of the aldo/keto reductase superfamily, which consists of more than 40 known enzymes and proteins. This member can efficiently reduce aliphatic and aromatic aldehydes, and it is less active on hexoses. It is highly expressed in adrenal gland, small intestine, and colon, and may play an important role in liver carcinogenesis. [provided by RefSeq, Jul 2008] (NCBI Entrez Gene Database, 57016)

Increased expression (250):
RELB, NNMT, SERPINA3, IRS2, MSLN, BIRC3, ODC1, EEF1A2, CHI3L1, EGR3, HSPA1A, SPOCK1, CXCL8, FIS1, DEPP1, SH3TC1, MAFB, ITGAV, CHP1, HSPA6, VSIG4, BID, PMEPA1, FOXO1, BIK,
SERPINA1, GAP43, CCL20, CAV2, F13A1, NSDHL, PLAAT3, EFEMP1, NPY, CAV1, CD55, LRIG1, FABP7, ARNT2, EVI2A, KYNU, LMO3, MT1M, GFPT2, MYBPC1, GFAP, MT1X, SMCO4, GRIA2, BCL2A1,
SAT1, C3, GULP1, CD163, TXNDC9, NPY1R, XIC, SOD2, NTRK2, LY96, ICAM2, SSR3, CHI3L2, GPRC5A, PPP1R1A, TGFBI, H2AC6, RGS2, ELOVL5, EGR1, SCEL, PSAP, NMU, SLC1A1, PLK1,
MT1G, EGR2, DHDDS, L1CAM, ZEB1, RPP40, EIF5A, CYBB, ZBTB18, ACP3, FOXG1, TSC22D1, TLR4, P3H2, ZIC1, PMP2, AKAP12, ACSL1, TAGLN2, RB1, LOXL2, MAP4K4, SHTN1, NIBAN1, MT1HL1,
PGD, SPIB, ALOX5AP, NMB, IGFBP5, QKI, ADIPOQ, ACO1, C1orf54, MYO1C, CXCL5, ST13, S100A10, ACOT9, MRPL33, DIP2C, PRPF4, STEAP1, TFDP2, CDH6, TJP2, RAB13, PYGB, FOSL2, EIF2S3,
RCBTB2, KCNJ15, ALG5, SEMA3A, SPARCL1, RPP38, PPA1, AXL, DNAJB9, CSGALNACT1, STAB1, GPRC5B, EPHA4, SLN, CALML5, ARHGAP29, TLR2, PPBP, TIMM9, NRCAM, VWF, DRG1, MBOAT7, ANGPTL2, NAMPT,
POPDC3, ANO10, APOLD1, SORD, FEZ2, HAL, RNASE2, NAV2, MTUS1, IGF2BP2, HNRNPL, INHBB, CNTN1, TKTL1, TFF1, GNG10, NUTF2, DCLK1, RTN1, WDR3, SLC6A14, SNCAIP, STMN4, SELENOW, C14orf132,
KLK10, RLN1, LPAR6, SRM, CD1E, STEAP3, AGO2, PITPNB, HOXB7, UCP2, STARD13, CD9, TGFB2, CIDEA, CLU, GEM, CNPY3, FCGR2A, DPYSL3, SMAD2, HEY1, MT1E, MT1H, C1QB, TPM2,
DDX10, MME, SAR1B, GTF3A, SPPL2B, TEX10, GABARAPL1, ORC1, SDC4, TNFRSF12A, ORMDL2, NAB1, DDR2, NEDD9, MRPS16, LARP6, E2F2, CD93, OFD1, DYRK3, CSF1R, R3HDM4, TMPRSS4, CST3, SACS,
CUX2, UTP25, GRB7, DEFB4A, HILPDA, CTSE, ALCAM, TNFSF10, CDKN1A, GPX1, MCCC2, SCN3A, MS4A6A, G0S2, VBP1, AQP9, SLC2A5, SEC14L2, ACTN2, IARS1, NEBL, SLC25A46, CEMIP, STX12, SSR4

Decreased expression (250):
STK10, RPS4Y1, PEG3, CRABP2, ZNF91, DSP, CTSZ, SRC, PTGIS, FGFR3, NFATC3, HS2ST1, HPGD, OLFM4, NDNF, TCF21, ZKSCAN1, PHACTR2, SCGB1D2, TGFBR3, SPON1, FBLN5, CD52, TRIM44, KRT19,
CDS1, EIF1AY, ENC1, PDGFRA, BEX1, PCK2, MAN1A1, DHRS2, YWHAB, SNAI2, TSPYL5, PCNA, CA2, TOX3, KDM5D, SMAD7, MLXIP, SPATA20, DDX3Y, SERPINE2, HMGCS2, SCAF11, PERP, GSTA1, CTBP1,
ZNF652, CDH11, CTSK, ALDH1A2, ITGA4, ITGA8, ITGA6, C7, SLIT2, PPP2R5E, REC8, CRK, QPRT, PRR5L, MFHAS1, STX3, COL4A3, KRT5, LAMP5, GUSBP3, SCGB2A1, HEPH, PRKCB, ZMYND8, RASA4,
ELN, DACH1, ZC3HAV1, ZNF107, PLIN2, WFDC1, CLEC11A, SYNE1, CCND2, EXPH5, PLAT, EPCAM, ST6GALNAC2, CLDN3, CALD1, CTDSPL, MYLIP, SCGB2A2, CLDN4, SLC44A4, ALDH1A1, ASRGL1, DENND4C, RNF216, PAK1,
STK26, SULT1A1, PCSK1N, SLC38A1, WT1, CCL19, GPC3, DENND1B, RAB11FIP1, GLS, EDNRB, ATRX, MARCKS, DPP8, INAVA, EML4, PDGFD, DCAF7, CYFIP2, CHD9, CAMK2G, ADAM10, PCYOX1, SKAP2, SERPINA5,
GSTA4, CCL5, AEBP1, SGPP1, TLCD3A, MBL2, SCAF4, TIMP3, CUX1, DUSP1, PID1, NHERF1, XYLT1, GOLGA8H, KRT20, GSAP, SLC2A3, ORAI3, ACSL5, ZSCAN18, MFAP4, HSPA2, GOLGA8A, AHCYL1, RCAN2,
ITGAL, LASP1, SPINT2, DCAF10, SOWAHC, IFI44L, LY6E, TSEN2, IL10RB, LEF1, ZNF665, SERPINB5, NDE1, NR2F1, RBL2, HIP1, CYP27A1, ISYNA1, CEACAM1, ABCB1, HNMT, TSC22D2, TCTA, EPHX2, PDLIM2,
CACNA2D2, CLCA1, LONP2, GATA6, IRF9, MX1, HS3ST1, ITPR1, TNPO3, ECI1, ADARB1, ZBTB20, EHD3, RSAD2, FABP1, ENG, HELZ, ATP8B1, CDH17, OAT, SLC47A1, RAB14, ZDHHC11, ST6GALNAC5, OSBPL10,
GDE1, GLTP, ARID4A, EIF4H, MAEA, ASPH, KLF6, A2M, EIF4G1, AKIRIN1, PTCH1, HERC6, NAP1L2, NPTN, CDH1, CNOT7, PHIP, FOXO3, H2AX, CPM, ID2, VAV3, SULT1A2, PBX3, F2R,
KAT6A, NUPR1, MACROH2A1, MAP7, PTPRN2, SPRY1, ACTN4, TAOK3, CDC20, PPM1H, RABEP2, HBD, ADGRL2, RYBP, GASK1B, BRD2, SIRT3, DCP1A, MAPKAPK5, LSP1, HOPX, SELENOP, PLCXD1, CERS6, CD81

Link: https://ncbi.nlm.nih.gov/gene/57016
